Organism: Homo sapiens
Source: Enrichr library HDSigDB Human 2021
Set type: gene signatures collected for Huntington's disease research
Resource: https://www.hdinhd.org/

Genes (1079):
AASS, ABCC12, ABCC3, ABCC6, ABCC9, ABHD16A, ABHD3, ABHD4, ABHD6, ABI3, ABLIM1, ACAA1, ACOT1, ACOT2, ACSL6, ACSS1, ACSS2, ACTR8, ACVRL1, ADAM17, ADAM19, ADAMTS2, ADAMTSL2, ADAMTSL4, ADD3,
ADGRE1, ADGRE2, ADGRE5, ADGRF5, ADGRL3, ADGRL4, ADRA2A, AFG3L2, AGT, AHNAK, AHNAK2, AIF1, AK3, AK4, AK4P3, ALDH1A1, ALDOC, ALG10, ALG10B, ALOXE3, ALS2CL, AMER3, AMPD3, ANAPC5, ANAPC7,
ANO3, ANP32E, ANXA2, ANXA2P2, ANXA4, AOC1, APBA1, APCDD1, APMAP, APOE, APPL2, AQP4, ARAP1, ARAP3, ARC, ARHGAP11A, ARHGAP36, ARHGAP45, ARHGDIB, ARHGEF19, ARHGEF26, ARID5A, ARMCX5, ARMCX5-GPRASP2, ARSG,
ASB4, ASF1B, ASPA, ASPG, ATF3, ATF6B, ATP13A4, ATP13A5, ATP1A2, ATP1B2, ATP1B3, ATP8A2, ATP8B1, ATXN1, BAALC, BACE1, BAG4, BARHL2, BATF3, BCL2A1, BCLAF1, BEND3, BEX4, BHLHE41, BICD2,
BLNK, BLOC1S6, BMI1, BRCA1, BTF3L4, BTG3, C1D, C1QB, C1QTNF5, C2CD4D, C3AR1, C4A, C4B, C4B_2, CA2, CABLES1, CALCA, CALN1, CAPG, CAPN3, CARD10, CASTOR1, CBLN1, CBS, CBX4,
CBX8, CCDC112, CCDC187, CCDC190, CCDC3, CCDC78, CCL15, CCL18, CCL23, CCL3, CCL3L1, CCL3L3, CCND2, CCP110, CCR5, CD109, CD14, CD22, CD24, CD300C, CD33, CD34, CD37, CD38, CD44,
CD48, CD53, CD63, CD68, CD81, CD93, CDC23, CDC42EP2, CDC42EP4, CDH18, CDH5, CEBPA, CGNL1, CHAT, CHDH, CHI3L1, CHIC1, CHODL, CHP2, CIDEB, CIPC, CIRBP, CLDN11, CLDN5, CLEC7A,
CLIC1, CLMN, CLU, CMPK2, CMTM5, CNTF, CNTN6, COL14A1, COL27A1, COL6A5, COL9A2, COMMD3-BMI1, CORO2A, CPD, CPNE2, CPNE9, CPSF2, CRH, CRHR1, CRIPTO, CRIPTO3, CRYBB3, CSDC2, CSF1R, CSF3R,
CST3, CST7, CTSH, CTSZ, CTXND1, CWC27, CX3CR1, CXCL12, CYP26B1, CYP2J2, CYP51A1, CYTH4, CYYR1, DAAM2, DAO, DAPP1, DBH, DBI, DDB1, DDHD1, DDX18, DDX24, DDX42, DDX47, DDX5,
DDX60, DEF6, DESI1, DGKE, DHCR24, DHCR7, DHRS3, DHX36, DIS3, DKC1, DKK3, DLL3, DMP1, DMRTC1, DMRTC1B, DMXL1, DNHD1, DNTTIP2, DOCK8, DPF3, DUSP19, DYNC1LI2, E2F3, ECEL1, EDA2R,
EDNRB, EFHC2, EFHD1, EFHD2, EGFL7, EGFLAM, EGFR, EIF3E, EIF4A2, EIF4B, EIF4ENIF1, ELF4, ELOVL1, ELOVL5, ELOVL6, ELOVL7, EMCN, EML1, EMP2, ENG, ENHO, ENTPD1, ENTPD2, ENY2, EOGT,
EPB41L2, EPC1, EPC2, EPHA2, EPN2, EPS8, EPS8L2, EPX, ERBB3, ERBIN, ERCC3, ERCC5, ERFL, ERGIC3, ERLEC1, ESAM, ESPL1, ETNPPL, ETS1, ETV3, F11R, F3, FA2H, FABP5, FABP5P3,
FADS1, FADS2, FAM169A, FAM171B, FAM186A, FAM20A, FAM227B, FAM53B, FARP1, FBLIM1, FBXL5, FBXO11, FBXO17, FBXO6, FCER1G, FCGR2A, FCGR2B, FCGR2C, FCRL2, FDPS, FGF11, FGFR2, FGFR3, FGFRL1, FJX1,
FLT1, FMNL3, FNBP1, FOSL2, FOXF2, FOXJ1, FOXN3, FRMD8, FRMD8P1, FSTL1, FXYD1, FYRD1, FYTTD1, GAB1, GABRR2, GAL, GAL3ST1, GALNT1, GALNT13, GAMT, GARRE1, GAS2L1, GASK1A, GASK1B, GBP5,
GBX2, GCNT2, GFAP, GFOD1, GGT5, GGTA1, GIMAP4, GIPC3, GJA1, GJB6, GJC3, GLS, GLUL, GLYR1, GNA13, GNAL, GNB5, GOLM1, GPALPP1, GPAM, GPC5, GPN3, GPR139, GPR21, GPR34,
GPR35, GPR37L1, GPR4, GPR68, GPRASP1, GPRASP2, GPRC5B, GPX3, GRAMD2B, GRID2IP, GRIN2C, GRIN3B, GRM2, GRM4, GRN, GSG1L, GULOP, H2BC10, H2BC11, H2BC21, H2BC4, H2BC5, H2BC6, H2BC7, H2BC8,
H3-3A, H3-5, HAUS8, HCLS1, HCRTR1, HELZ2, HEXA, HEXB, HFM1, HIRA, HLA-DMA, HMGCS1, HNRNPA1, HNRNPA1L2, HNRNPA1L3, HNRNPD, HNRNPDL, HNRNPH2, HNRNPK, HP1BP3, HPGD, HPGDS, HPSE, HRH3, HSD11B1,
HSD3B7, HSPB1, HTR1D, HTR2A, HTRA1, ICAM1, ICAM2, ICOSLG, IER5L, IFI30, IGDCC4, IGFBP5, IGFBP7, IGHG1, IGHG2, IGHG3, IGHG4, IGHM, IGLON5, IGSF1, IGSF11, IGSF21, IGSF6, IKZF5, IL1RAPL1,
IL2RG, IL33, INAFM2, INF2, INPP5D, INPP5J, INSIG1, IP6K3, IRAG1, IRAK1BP1, IRF2BP2, IRF5, IRF8, IRX4, IST1, ITFG2, ITGA1, ITGA6, ITGAM, ITGAX, ITGB2, ITGB5, ITIH3, ITPKB, ITPR3,
JAML, JCAD, JOSD2, JUN, KAZALD1, KAZN, KCNA2, KCNJ10, KCNJ14, KCNJ16, KCNJ2, KCNK13, KCNK3, KCNS1, KCNS3, KCTD3, KDM4C, KIAA1217, KIAA1755, KIF13B, KIF1C, KIF5C, KLF10, KLF4, KLHDC1,
KLHDC7A, KLHL35, KLK6, KMT5B, KPNA4, LACC1, LAD1, LAIR1, LAIR2, LAPTM5, LAYN, LBX1, LCAT, LCP1, LDLR, LDLRAP1, LFNG, LGALS3, LGI4, LHX4, LILRA1, LILRA2, LILRA3, LILRA4, LILRA6,
LILRB1, LILRB2, LILRB5, LIMS2, LINC02210-CRHR1, LITAF, LMO2, LMX1B, LPL, LPO, LRCH2, LRFN5, LRIG1, LRP4, LRRC4, LRRC40, LRRC4C, LRRC75A, LRRC8A, LRRK1, LSR, LTA4H, LXN, LY6E, LY86,
LY9, LYSMD3, LYZ, LZTS1, MACROD1, MAGED1, MAGEE1, MAL, MAP4K4, MAP6D1, MAP7, MAPKAPK3, MARCHF11, MARF1, MATN1, MATR3, MCAM, MCOLN3, MDFIC2, MDGA1, MDGA2, MED20, MED24, MED4, MEG8,
MEIOSIN, MET, METRN, METTL22, MFRP, MGAT5, MICALL1, MICOS10-NBL1, MID1IP1, MIER3, MIOS, MLC1, MLXIPL, MMD2, MMP12, MMP15, MMP19, MMRN2, MNDA, MOBP, MPG, MPZL1, MRPS9, MS4A6A, MS4A6E,
MSH3, MSMO1, MSN, MT-ATP6, MT1X, MT2A, MT3, MTIF3, MTSS2, MVD, MYBL1, MYH7, MYL6B, MYO1F, MYO5B, MYOC, MYORG, NAALADL2, NAIP, NAP1L2, NAPRT, NAT8, NAT8B, NBL1, NCF2,
NCKAP1L, NDOR1, NDRG2, NEAT1, NEBL, NECAB2, NECAP2, NEFL, NEFM, NES, NEURL1, NFASC, NFE2L3, NFYB, NGFR, NHSL1, NIBAN1, NIBAN2, NLGN1, NNAT, NOL4, NOP14, NOP56, NOP58, NOS1,
NOS3, NOTCH4, NOX4, NPAS1, NPL, NPPC, NPR1, NR2C2, NR2F6, NR4A3, NRARP, NRBP2, NRP1, NRP2, NSDHL, NTRK1, NTRK2, NTSR2, NUCLEOLIN, NUF2, NWD1, NXPH3, NXPH4, OCLN, OLFM4,
OPLAH, OPRD1, OR10AD1, ORC3, OSMR, P4HA1, PACS2, PADI2, PALM3, PAPSS2, PAQR6, PAQR7, PAQR8, PCDHB5, PCYOX1, PCYT2, PDE8A, PDGFB, PDLIM2, PDYN, PDZPH1P, PEAR1, PECAM1, PEX3, PEX5L,
PGLYRP1, PGM5, PHKG1, PHLPP1, PHOX2A, PHOX2B, PIAS1, PIGA, PIK3C2B, PIP5K1A, PITPNB, PITPNC1, PIWIL2, PKP4, PLA2G4E, PLA2G5, PLA2G6, PLA2G7, PLAT, PLAU, PLD6, PLOD1, PLP1, PLPP3, PLS1,
PLTP, PM20D1, PMEPA1, PMP22, PNP, PNPLA7, POC1A, PODXL, POLR2A, POLR2B, POU2F2, POU3F4, POU6F1, PPARD, PPM1J, PPP1CC, PPP1R1B, PPP1R3C, PPP1R3F, PPP2CB, PPP6C, PRDX6, PRELP, PREPL, PRIMA1,
PRKAG3, PRKCH, PROB1, PROM1, PROS1, PRPF40A, PRPF6, PRPH, PRPSAP2, PRR18, PRRG4, PRSS23, PRSS35, PSMB9, PTAFR, PTHLH, PTPN18, PTPN20, PTPN6, PTPRB, PTPRC, PTPRVP, PUM2, PURB, PWWP3B,
PXDC1, PYHIN1, QDPR, QKI, QPRT, QSOX2, RAB3B, RAB7B, RAG1, RANBP17, RAPGEF5, RASD1, RASGRP3, RASIP1, RASSF2, RASSF4, RBM11, RBM18, RBM3, RBM43, RBM47, RBMS3, RBMX, RCSD1, RFX4,
RGCC, RGS4, RGS5, RHBDL3, RHOBTB1, RHOG, RIDA, RIMKLA, RINL, RIOK1, RNASE1, RNF152, RNF182, ROBO4, RPL22L1, RRM2B, RSRC1, S100A10, S1PR1, S1PR3, SBNO2, SC5D, SCAPER, SCD, SCG5,
SCN4B, SDC4, SDF2L1, SDK2, SEH1L, SELENBP1, SEMA5A, SEMA6D, SEMA7A, SEPTIN1, SEPTIN11, SERINC1, SERPINB1, SERPIND1, SERPINH1, SF3A3, SF3B2, SFMBT2, SFXN5, SH3BGR, SH3PXD2A, SH3PXD2B, SHE, SHISA2, SHISA3,
SIGLEC6, SLA, SLAIN1, SLC10A4, SLC11A1, SLC14A1, SLC14A2, SLC15A4, SLC16A1, SLC16A6, SLC18A3, SLC1A2, SLC1A4, SLC25A22, SLC29A4, SLC2A1, SLC30A4, SLC36A1, SLC36A2, SLC37A2, SLC39A4, SLC3A2, SLC43A3, SLC4A4, SLC5A7,
SLC6A2, SLC6A9, SLC7A10, SLC7A11, SLC7A5, SLC7A6OS, SLCO1A2, SLCO1C1, SLCO2B1, SLFN5, SMAD1, SMAD7, SMO, SMOX, SMTNL2, SMYD1, SNRNP40, SNRPN, SNURF, SNX20, SOAT1, SORBS1, SOX17, SOX18, SOX2-OT,
SPAG6, SPARC, SPARCL1, SPATA7, SPOCK2, SPP1, SPPL2B, SPSB3, SQLE, SRGAP1, SRP19, SRP9, SRSF2, SRSF3, SSC5D, ST3GAL1, ST6GAL1, ST6GALNAC2, STAP2, STARD4, STARD8, STARD9, STAT3, STBD1, STEAP3,
STK32A, STOML3, STON2, SUMO2, SUMO3, SUSD2, SV2C, SYCP3, SYNM, TAFA3, TAGLN2, TBC1D10A, TBC1D16, TCEAL1, TCEAL3, TCEAL5, TEC, TEK, TENM3, TENT5C, TERF2IP, TESC, TET2, TFR2, TGFB1,
TGFB3, TGFBR1, TGFBR2, TGIF2, TGM1, TGM2, THRSP, TIE1, TIMP4, TINAGL1, TIPE2, TIPIN, TJAP1, TLCD1, TLCD3A, TLCD3B, TLR2, TMBIM1, TMC7, TMEM100, TMEM120B, TMEM132A, TMEM140, TMEM151B, TMEM176A,
TMEM176B, TMEM198B, TMEM229A, TMEM39A, TMEM47, TMEM63A, TMOD1, TMPRSS7, TMT1A, TNFRSF1A, TNFSF8, TNIP1, TNS1, TNXA, TNXB, TOP2B, TOX, TP53INP2, TP63, TPBGL, TPCN1, TPRKB, TRAPPC6B, TREM2, TRIL,
TRIM23, TRIM33, TRIM59, TRIM7, TSNAX, TSPAN14, TSPAN2, TSPYL1, TSPYL6, TST, TTPA, TTYH1, TULP4, TYRO3, TYROBP, UCP2, UFD1, UGT8, UNC13C, UNC13D, UNC5B, UNC93B1, USHBP1, USP11, USP53,
USP7, USPL1, UTP14A, UTP14C, UTRN, UTS2B, VASN, VBP1, VCL, VDR, VEGFA, VSIR, VSTM4, VWA1, VXN, WDR33, WDR5B, WFDC1, WNK1, WNT7B, XYLT1, YPEL2, ZBTB33, ZBTB41, ZC3H6,
ZC3HC1, ZCCHC12, ZCCHC18, ZDHHC22, ZFAS1, ZFP28, ZFP37, ZFP64, ZFR, ZKSCAN2, ZMYM2, ZMYM5, ZNF205, ZNF22, ZNF239, ZNF251, ZNF267, ZNF354C, ZNF366, ZNF436, ZNF488, ZNF512B, ZNF606, ZNF639, ZNF836,
ZNF841, ZRSR2, ZRSR2P1, ZSCAN21

Gene set: Genes Changed In Pons Of 28 Week Old Atxn 1 154Q/2Q KI Mice Treated With ASO Vs Vehicle GSE114674
Study: GSE114674
